Gene list: 6hr phenylbutazone
Species: Rattus norvegicus
Database: Enrichr library TG GATES 2020
Set type: genes differentially expressed in rat or human cells and tissues after a compound
Resource: https://toxico.nibiohn.go.jp/english/

Genes (112):
- Mmgt1 (membrane magnesium transporter 1)
- Mat2a (methionine adenosyltransferase 2A)
- Tmem140 (transmembrane protein 140)
- LOC100361067
- Cav2 (caveolin 2)
- Alas1 (5'-aminolevulinate synthase 1)
- Gadd45b (growth arrest and DNA-damage-inducible, beta)
- Pxmp4 (peroxisomal membrane protein 4)
- Ppan (peter pan homolog)
- Akr1c3l1 (aldo-keto reductase family 1 member C3-like 1)
- Tent2 (terminal nucleotidyltransferase 2)
- Anks4b (ankyrin repeat and sterile alpha motif domain containing 4B)
- Cndp2 (carnosine dipeptidase 2)
- Zfp36l1 (zinc finger protein 36, C3H type-like 1)
- Sesn3 (sestrin 3)
- Eif1a (eukaryotic translation initiation factor 1A)
- Id4 (inhibitor of DNA binding 4)
- Ptdss2 (phosphatidylserine synthase 2)
- Tsku (tsukushi, small leucine rich proteoglycan)
- Cyp26b1 (cytochrome P450, family 26, subfamily b, polypeptide 1)
- Kti12 (KTI12 chromatin associated)
- Stambpl1 (STAM binding protein-like 1)
- Ablim3 (actin binding LIM protein family, member 3)
- Zfand2a (zinc finger AN1-type containing 2A)
- Cyp8b1 (cytochrome P450 family 8 subfamily B member 1)
- Slc13a4 (solute carrier family 13 member 4)
- Mpdz (multiple PDZ domain crumbs cell polarity complex component)
- Hsph1 (heat shock protein family H (Hsp110) member 1)
- Zfp655 (zinc finger protein 655)
- ZNF436
- Pdp2 (pyruvate dehydrogenase phosphatase catalytic subunit 2)
- Ccdc77 (coiled-coil domain containing 77)
- Acot4 (acyl-CoA thioesterase 4)
- Ndufaf4 (NADH:ubiquinone oxidoreductase complex assembly factor 4)
- Rpp38 (ribonuclease P/MRP subunit p38)
- Hhex (hematopoietically expressed homeobox)
- Mdm2 (MDM2 proto-oncogene)
- Eml4 (EMAP like 4)
- Pptc7 (protein phosphatase targeting COQ7)
- Plxna2 (plexin A2)
- Dnajb14 (DnaJ heat shock protein family (Hsp40) member B14)
- Me1 (malic enzyme 1)
- Arrdc3 (arrestin domain containing 3)
- Cyp4v3 (cytochrome P450, family 4, subfamily v, polypeptide 3)
- Chka (choline kinase alpha)
- Egr1 (early growth response 1)
- Rprm (reprimo, TP53 dependent G2 arrest mediator homolog)
- Pdlim1 (PDZ and LIM domain 1)
- Pdcd4 (programmed cell death 4)
- Chd1l (chromodomain helicase DNA binding protein 1-like)
- Cipc (CLOCK-interacting pacemaker)
- Nceh1 (neutral cholesterol ester hydrolase 1)
- Pkdcc (protein kinase domain containing, cytoplasmic)
- Insig2 (insulin induced gene 2)
- Mybl1 (MYB proto-oncogene like 1)
- Cebpb (CCAAT/enhancer binding protein beta)
- S1pr1 (sphingosine-1-phosphate receptor 1)
- Stx17 (syntaxin 17)
- Alcam (activated leukocyte cell adhesion molecule)
- Acot3 (acyl-CoA thioesterase 3)
- Por (cytochrome p450 oxidoreductase)
- Srxn1 (sulfiredoxin 1)
- Slc25a15 (solute carrier family 25 member 15)
- Junb (JunB proto-oncogene, AP-1 transcription factor subunit)
- Tti2 (TELO2 interacting protein 2)
- Ednra (endothelin receptor type A)
- Stac3 (SH3 and cysteine rich domain 3)
- Noct (nocturnin)
- LOC102554026 (uncharacterized LOC102554026)
- Arpp19 (cAMP-regulated phosphoprotein 19)
- RT1-CE16 (RT1 class I, locus CE16)
- Hes1 (hes family bHLH transcription factor 1)
- Rt1-ec2 (RT1 class Ib, locus EC2)
- Slc4a1 (solute carrier family 4 member 1 (Diego blood group))
- Limk2 (LIM domain kinase 2)
- Ptpn21 (protein tyrosine phosphatase, non-receptor type 21)
- Cryl1 (crystallin, lambda 1)
- Hdc (histidine decarboxylase)
- Slc43a1 (solute carrier family 43 member 1)
- Rapgef4 (Rap guanine nucleotide exchange factor 4)
- Osbpl11 (oxysterol binding protein-like 11)
- Pdxp (pyridoxal phosphatase)
- Ccng2 (cyclin G2)
- Mrrf (mitochondrial ribosome recycling factor)
- Cers6 (ceramide synthase 6)
- Sgms1 (sphingomyelin synthase 1)
- Cbr3 (carbonyl reductase 3)
- Xiap (X-linked inhibitor of apoptosis)
- Coq10b (coenzyme Q10B)
- LOC100910424 (uncharacterized LOC100910424)
- Gys2 (glycogen synthase 2)
- Nip7 (nucleolar pre-rRNA processing protein NIP7)
- Cndp1 (carnosine dipeptidase 1)
- Trim25 (tripartite motif-containing 25)
- H2-q7-ps1 (histocompatibility 2, Q region locus 7 like, pseudogene 1)
- Mpg (N-methylpurine-DNA glycosylase)
- Epb41l5 (erythrocyte membrane protein band 4.1 like 5)
- Rell1 (RELT-like 1)
- Crppa (CDP-L-ribitol pyrophosphorylase A)
- Tinf2 (TERF1 interacting nuclear factor 2)
- Cks1b (CDC28 protein kinase regulatory subunit 1B)
- Dact2 (dishevelled-binding antagonist of beta-catenin 2)
- Cdt1 (chromatin licensing and DNA replication factor 1)
- Vav2 (vav guanine nucleotide exchange factor 2)
- Dab1 (DAB adaptor protein 1)
- Dnajb9 (DnaJ heat shock protein family (Hsp40) member B9)
- Gch1 (GTP cyclohydrolase 1)
- Jun (Jun proto-oncogene, AP-1 transcription factor subunit)
- Ugt2b1 (UDP glucuronosyltransferase 2 family, polypeptide B1)
- Mad1l1 (mitotic arrest deficient 1 like 1)
- Mlc1 (modulator of VRAC current 1)
- Tom1l2 (target of myb1 like 2 membrane trafficking protein)
